TPM1
Homo sapiens, CM4AI KOLF21J CRISPRi Gene Perturbation Atlas, Harmonizome

Up-regulated genes (271):
AADACL3, ABHD14B, ABTB3, ACKR2, ACTL10, ACTR3C, AGTR1, AIRIM, AK5, ALPK2, ANKRD2, ANXA2R, AQP6, ARHGDIB, ATOH1, B3GALT2, BCAR1, BMP2K, BSPH1, C11orf91, C1GALT1C1L, C22orf31, C6orf58, C9orf57, CABP4,
CALML5, CAPS, CCDC13, CCDC51, CCR9, CD274, CDC27, CELF6, CEP120, CES2, CFAP157, CFHR3, CFP, CHAD, CHI3L2, CIMIP2C, CLCA4, CLDN23, CLEC2A, CLEC6A, CLIC2, COL9A1, CROCC2, CRYAA, CTAGE9,
CXCL12, CYP2C18, DES, DHH, DLL4, DNAI2, DNALI1, DSG3, DYNLRB2, EDN2, ENOX2, ERLN, ERVW-1, ESAM, EVI2A, EXOC3L4, F13B, F2RL2, FAM167A, FAM222A, FAM240C, FAM9B, FBXO22, FCRL5, FIBIN,
FKBP1C, FOXL1, FSCN2, GABRA4, GABRA6, GALR3, GATA6, GIPC3, GJA9, GLB1L2, GLYAT, GLYATL1B, GNA15, GNPDA1, GP1BA, GP1BB, GPER1, GPR150, GPR26, GRIN1, GSTT4, GUCY2F, GYPB, GYPE, H4C12,
HBE1, HBZ, HELZ, HKDC1, HNRNPUL1, HSPB2, HSPB7, HTRA4, IFITM5, IL12A, IL22RA1, IMPG1, IRAK1BP1, IRF5, ISL1, ISL2, ISLR, ITIH2, KATNB1, KIF19, KLHL12, KLHL35, KLHL41, KLHL6, KRT15,
KRT7, LAMB4, LAMP3, LAPTM5, LBHD1, LGSN, LHX2, LOC107986837, LRRC24, LRRC8E, LRRD1, LTF, MAB21L2, MAD1L1, MAGEA11, MALSU1, MEIKIN, MESP1, MEST, MLC1, MLH1, MS4A12, MUC13, MYBPHL, MYOZ1,
NANOS3, NHLRC2, NLRP14, NPHP1, NPR3, NT5C1A, NUGGC, NUTM2G, OASL, OLAH, OPALIN, OPTC, OR52K1, OR52P1, OR56B2, PABPC1L2A, PADI4, PARG, PARP3, PCARE, PCDHAC2, PDCD1LG2, PDS5B, PGAP1, PGBDF,
PGM5, PITX2, PKM, PLA2G5, PLGRKT, PLOD1, POTEI, POU2F2, PRB4, PSCA, PSMB7, PTER, PTPN20, PUDP, PYHIN1, QARS1, QRFP, RAC2, RBL2, RFC3, RFX6, RHCE, RNF128, RNF148, RPH3AL,
RSPH3, SAG, SCG2, SCML4, SEM1, SGSM2, SHROOM4, SLC12A3, SLC22A13, SLC22A15, SLC32A1, SLC52A1, SLC68A1, SLC9A3, SMLR1, SOSTDC1, SOX21, SPMIP3, SPON2, SPTBN5, SRPK3, STRADB, STRC, SVOP, SYCP1,
SYT16, TAF7L, TAFA3, TBXA2R, TCAF2, TDRD9, TEKTL1, TEX22, TEX48, TIAM2, TLDC2, TLR8, TMC5, TMEM176B, TMEM187, TMEM231, TMPRSS11A, TMPRSS11F, TMUB1, TNFRSF19, TNRC6C, TPSB2, TPTE2, TRHR, TRIM55,
TROAP, TSNAXIP1, TSPAN1, TTC7B, TVP23B, UBE2R2, UBE2U, UBXN10, USP17L4, VPS33B, WAPL, WDR64, WFDC8, YAE1, YJU2B, ZBTB5, ZC3H11D, ZFP3, ZMYND15, ZNF44, ZNF556
